Set: Cigarette Smoke 57288536 human GSE8823 sample 2478
Species: Homo sapiens
Database: Enrichr library Drug Perturbations from GEO
Study: GSE8823
Set type: genes differentially expressed after treatment with a drug or compound
Resource: http://www.ncbi.nlm.nih.gov/geo/

Up-regulated or higher (291):
ABCG2, ACOT13, ACP5, ACSL1, ACTR2, ADORA2B, ADTRP, AKR1C1, AKR1C2, AKR1C3, ALDOA, ALOX5AP, ANXA1, ANXA5, APLP2, APOC1, APOE, AQP9, ARL6IP1, ARL8B, ARPC1B, ASAH1, ATF4, ATP6AP2, ATP6V0B,
ATP6V0C, ATP6V0D1, ATP6V0D2, ATP6V1A, ATP6V1B2, ATP6V1E1, ATP6V1F, AVPI1, BAG3, BASP1, BCAP31, BCL2A1, BLVRB, BSG, BZW1, C1orf162, CA2, CAPG, CAPN2, CCL2, CCR5, CCT5, CD164, CD36, CD52,
CD83, CD86, CD9, CDV3, CIRSR, CLEC5A, CLIC1, CLIP4, CLTC, CNBP, CORO1C, CRTAM, CSNK2B, CSTB, CTSL, CTSS, CXCL8, CYBB, CYP1B1, CYP27A1, DAD1, DCAF6, DDX5, DENND2D, DENND4C,
DHRS3, DHRS9, DNASE2B, DOCK11, DTX4, EEF1A1, EEF1A1P9, EEF1G, EEF2, EIF1, EIF3G, EIF3H, EIF4A1, EIF5, EIF6, ELF1, EMC3, EMP3, ENO1, EVI2B, FABP3, FABP4, FABP5, FAIM, FBP1,
FCN1, FDX1, FGR, FIG4, FNIP2, FTH1P5, FUCA1, GABARAPL2, GBE1, GCHFR, GHITM, GLA, GNG5, GPAT3, GPNMB, GPR137B, GPR34, GPX1, GSDME, GSR, GSTO1, H2AZ1, H2BC12, HADHA, HAVCR2,
HCAR3, HEBP1, HEXB, HLA-DRB1, HMOX1, HPGD, HSP90AA1, HSP90AB1, HSPA1A, HSPA1B, HSPA8, HSPH1, IARS1, ID2, IFNGR1, IGF2R, IQGAP1, ITGAE, JAML, JTB, KIAA0930, KLF6, LDHA, LGALS3, LIPA,
LOC100131993, LOC100506098, LYSET, M6PR, MAFF, MALAT1, MAPK6, MCEMP1, MGST1, MIR1244-3, MMP9, MOSPD1, MS4A4A, MSR1, MT-ATP6, MT-CO1, MT-CO2, MT-CO3, MT-ND2, MT-ND3, MT-ND4, MTCH1, MXI1, NAA50, NACA,
NAGK, NEAT1, NOP10, NRIP1, NSA2, OPN3, OST4, OSTF1, PABPC3, PABPC4, PFDN5, PHACTR1, PLA2G7, PLEKHB2, PLIN2, PLP2, PLPP3, PNRC2, POLR2G, POLR2J, PPARG, PRDX1, PRR13, PSMA1, PSMA7,
PSMB4, PSMB7, PSMC1, PSMC6, PSMD14, PSMD2, RAB1A, RAB5IF, RAN, RETREG1, RHOA, RNASE6, RNASEK, RNF13, RPL10A, RPL11, RPL12, RPL13, RPL13A, RPL17, RPL18, RPL18AP3, RPL23, RPL29, RPL3,
RPL34, RPL4, RPL6, RPL8, RPL9, RPLP0, RPLP0P6, RPS11, RPS14P3, RPS16, RPS17, RPS2, RPS3, RPS3A, RPS4Y1, RPS5, RPS6, RPS8, RPSA, RSRP1, S100A4, SARAF, SDC2, SDCBP, SEC11A,
SEM1, SEPHS2, SETP4, SF3B1, SF3B5, SGK1, SLC26A11, SLC29A3, SLC38A6, SLC3A2, SNHG8, SOAT1, SPCS2P4, SPP1, SSR2, STIP1, TALDO1, TCIRG1, TDP2, TFRC, TIGAR, TM6SF1, TMA7, TMBIM1, TMEM140,
TMEM14C, TMSB10, TMSB4X, TPD52L2, TREM2, TRIM25, TRMT112, TUBB4B, TXNIP, TXNRD1, VPS26A, VSIG4, YBX1, YWHAQ, YWHAZ, ZFAS1

Down-regulated or lower (309):
LGALS3BP, LYN, VWA8, CRIM1, NUPR1, HSD11B1, CD44, UGP2, POLR2K, CXCL10, CMTM6, RPS18, IFIT1, CD81, EIF3K, GRINA, PCOLCE2, NIBAN1, NPTN, HSPE1, ISG15, LILRB1, HLA-DQA1, SLC7A7, RNPEP,
CST3, CCL18, COXFA4L3, LY75, PSTPIP2, MINK1, TNFAIP2, HMGN3, SNRPD2, PRPS2, UBE2V1, GTF3C6, SMCO4, PPT1, TNFAIP8, SLC39A8, PDLIM1, SNX10, EPHX1, NDUFAB1, ICAM1, MT1HL1, SNRPG, FCGR1CP, RHOQ,
IFI30, GRN, DRAM1, DAPK1, RAB31, MCTP1, GSAP, MT1F, S100A8, PIP4K2A, CAP1, CXCL5, ATOX1, PPBP, SAT1, VIM, ITM2B, SRP14, ISCU, G0S2, NMB, CREG1, C1QB, FCGR3A, DYNLT1,
HIF1A, RFX5, CDC42SE2, GBP5, IFIT3, NHP2, LOC100133583, CYB5R3, LOC731424, NMI, MARCKS, IFITM3, LCP1, SLC47A1, MX1, RPS13, PTGER4, ARPC3, GBP2, IRF2BPL, PSMG2, CES1, LYSMD2, PNRC1, IL1B,
PTTG1IP, ETHE1, GABARAP, HLA-DMA, FN1, H3P6, MNDA, IFITM2, SPG21, PLEK, UBE2L6, LOC440983, MRC1, MTHFD1, CXCL9, SLCO2B1, CLEC4E, AIM2, SLAMF8, PTAFR, CLEC4A, HCK, KYNU, HLA-DRB3, RASSF3,
UCP2, ADGRE1, TSPO, BTN3A2, NFKB1, DPYSL2, SIGLEC1, LOC100505584, EPSTI1, S100A11, UBE2E2, PILRA, CCL4, TMEM123, PSMB8, HPS5, C1orf54, HLA-DPA1, OAT, PPP1CB, IL7R, LAP3, CCL15-CCL14, CTSC, DNAJA1,
EPB41L3, SQOR, MPEG1, SLC2A6, COX7C, HLA-DRB5, PSMA6, PLAUR, SERPINA1, TAP1, NME7, GBP1, TGFBR2, TIMP1, HLA-G, SLC31A2, CD53, CXCL16, IFNGR2, MYD88, ERH, GBP3, FCGR1BP, NDUFA12, PTMAP5,
GNG10, IRF1, ACO1, YWHAE, PEBP1, ADAR, SELENOK, RAP1B, HLA-DQB1, MDH1, CD47, TXNDC12, HLA-F, SLAMF7, DDX60, HLA-B, TOMM7, PSME2, CD14, DYNLL1, MYL12B, ACP2, C1QC, SH3BGRL3, AIF1,
ANOS1, CRYBG1, RHOG, PARP12, RNF144B, LAIR2, CEBPB, ACTB, MT1H, RAB13, CSTA, MT1E, INHBA, NFKBIA, LOC100505937, PLSCR1, ZNFX1, MYOF, SPPL2A, CS, PKM, ALDH2, WTAP, PPP1R18, COX7A2,
ARL6IP5, IL10RA, MMP10, SEC22B, S100A10, PLD3, MT1M, LHFPL2, NDUFA1, RTN1, RTN4, IL2RG, PRKAR2B, TNS3, COXFA4, MT2A, CXCL3, CFD, HLA-J, GPX3, CSF2RB, HLA-DRB6, LOC100505497, TGFBI, ADAMDEC1,
AKR1B1, ALAS1, CTSH, IL1A, CFL1, COTL1, GYPC, C6orf62, B4GALT1, IFI27, SERPING1, VASP, LOC100507328, IAH1, CXCL1, HLA-E, STAT1, PPA1, ITGAV, NCF1C, HLA-C, CTSB, FBXO6, CD74, FCER1G,
CCL20, GCH1, CCL23, TAGLN2, C1QA, LY96, IER3, NCF1, C3AR1, OLR1, VAT1, CPED1, TLR2, C1S, ATP5MK, HCLS1, TNFSF13B, MT1X, MCL1, NCOA4, PSMB9, SOD2, CMPK2, TRIM22, CSF1R,
COX6C, HLA-DMB, CREBL2, TNFAIP6, GLIPR2, WARS1, ZYX, BACC1, ATP6AP1
